benzathine benzylpenicillin-4022
Homo sapiens, Harmonizome dataset CMAP Signatures of Differentially Expressed Genes for Small Molecules

Set type: small molecule perturbation
Association: gene-small molecule associations by differential expression of gene following small molecule perturbation
Measurement: gene expression by microarray

Increased expression (98):
- KCNC1 (potassium voltage-gated channel subfamily C member 1)
- AURKA (aurora kinase A)
- XYLB (xylulokinase)
- RRP12 (ribosomal RNA processing 12 homolog)
- IPO8 (importin 8)
- MEP1B (meprin A subunit beta)
- PTPRR (protein tyrosine phosphatase receptor type R)
- TRPM1 (transient receptor potential cation channel subfamily M member 1)
- RCN3 (reticulocalbin 3)
- RS1 (retinoschisin 1)
- AGXT (alanine--glyoxylate aminotransferase)
- MILR1 (mast cell immunoglobulin like receptor 1)
- C8A (complement C8 alpha chain)
- S1PR1 (sphingosine-1-phosphate receptor 1)
- DGCR5 (DiGeorge syndrome critical region gene 5)
- MUC2 (mucin 2, oligomeric mucus/gel-forming)
- KRTAP9-9 (keratin associated protein 9-9)
- LAG3 (lymphocyte activating 3)
- BUB1 (BUB1 mitotic checkpoint serine/threonine kinase)
- PRKCI (protein kinase C iota)
- SULF1 (sulfatase 1)
- PRSS22 (serine protease 22)
- MAK (male germ cell associated kinase)
- PBX2 (PBX homeobox 2)
- EGR1 (early growth response 1)
- RHOBTB3 (Rho related BTB domain containing 3)
- ABAT (4-aminobutyrate aminotransferase)
- HEG1 (heart development protein with EGF like domains 1)
- SLC5A3 (solute carrier family 5 member 3)
- KLHL22 (kelch like family member 22)
- SAA3P (serum amyloid A3, pseudogene)
- PSD4 (pleckstrin and Sec7 domain containing 4)
- TUT4 (terminal uridylyl transferase 4)
- ARSL (arylsulfatase L)
- HS6ST1 (heparan sulfate 6-O-sulfotransferase 1)
- RIMS3 (regulating synaptic membrane exocytosis 3)
- RFXAP (regulatory factor X associated protein)
- CLTA (clathrin light chain A)
- HOXB2 (homeobox B2)
- ENTPD4 (ectonucleoside triphosphate diphosphohydrolase 4)
- STK24 (serine/threonine kinase 24)
- NNMT (nicotinamide N-methyltransferase)
- CASP8 (caspase 8)
- PTPRCAP (protein tyrosine phosphatase receptor type C associated protein)
- TTN (titin)
- APOM (apolipoprotein M)
- PTAFR (platelet activating factor receptor)
- SLC22A7 (solute carrier family 22 member 7)
- PALM (paralemmin)
- SOS2 (SOS Ras/Rho guanine nucleotide exchange factor 2)
- SCAMP1 (secretory carrier membrane protein 1)
- CDC42 (cell division cycle 42)
- TUBA3C (tubulin alpha 3c)
- DLX5 (distal-less homeobox 5)
- OGA (O-GlcNAcase)
- CLCA2 (chloride channel accessory 2)
- SLC16A7 (solute carrier family 16 member 7)
- MELTF (melanotransferrin)
- ARIH2 (ariadne RBR E3 ubiquitin protein ligase 2)
- HPX (hemopexin)
- IFT70A (intraflagellar transport 70A)
- LDLR (low density lipoprotein receptor)
- PHEX (phosphate regulating endopeptidase X-linked)
- THRB (thyroid hormone receptor beta)
- BLZF1 (basic leucine zipper nuclear factor 1)
- NEU3 (neuraminidase 3)
- MYBPC3 (myosin binding protein C3)
- PKN2 (protein kinase N2)
- SPIDR (scaffold protein involved in DNA repair)
- CDH6 (cadherin 6)
- PRDM14 (PR/SET domain 14)
- BEND5 (BEN domain containing 5)
- CXCR4 (C-X-C motif chemokine receptor 4)
- ARTN (artemin)
- CASR (calcium sensing receptor)
- COL10A1 (collagen type X alpha 1 chain)
- AFF1 (ALF transcription elongation factor 1)
- SLC6A20 (solute carrier family 6 member 20)
- HP (haptoglobin)
- ITFG2 (integrin alpha FG-GAP repeat containing 2)
- SYT2 (synaptotagmin 2)
- COPG2IT1 (COPG2 imprinted transcript 1)
- RARG (retinoic acid receptor gamma)
- B4GALT1 (beta-1,4-galactosyltransferase 1)
- EDRF1 (erythroid differentiation regulatory factor 1)
- OR1G1 (olfactory receptor family 1 subfamily G member 1)
- RTEL1 (regulator of telomere elongation helicase 1)
- STK3 (serine/threonine kinase 3)
- CCDC186 (coiled-coil domain containing 186)
- KLF3 (KLF transcription factor 3)
- AREG (amphiregulin)
- PLD1 (phospholipase D1)
- ABCC6 (ATP binding cassette subfamily C member 6)
- GYPB (glycophorin B (MNS blood group))
- SLC25A37 (solute carrier family 25 member 37)
- PHTF2 (putative homeodomain transcription factor 2)
- HIPK3 (homeodomain interacting protein kinase 3)
- YTHDC2 (YTH N6-methyladenosine RNA binding protein C2)

Decreased expression (95):
EPN1 PARP8 PRR15L ARMCX4 KLHL28 LRRC15 CCT6B KIR2DS1 SH3TC2 KCTD17 SCUBE3 ASTN1 LY6D LOC100127972 SLC22A14 ZNF141 CDKL1 CHRNA10 FBXO2 BTF3P11 KMT5A MMP3 LILRA4 LYPD3 TRIM25
SLAMF7 SYT17 FOXN2 MX1 ZXDB PCDHB3 SERGEF GREB1L ABCA3 USP5 FGF21 ADGRF1 PCOLCE LRRC61 CLUHP3 ENO3 PPP2R3B SCN10A RAPGEFL1 TMEM40 DNAH7 SAYSD1 POMT2 MMP10 DNAJA4
AGMAT EN1 IL17RB ONECUT2 ALOX12P2 FGF3 ARHGAP22 RNPEPL1 PLXNA3 PLEKHF1 GJA9 PARD6A PICK1 IGLL1 MYH15 MTSS2 MTERF4 TMEM132A SMR3A FKBP10 FBRS LGALS4 PAQR5 HTR1D MNMIP1
SPATA1 FBXL7 PIK3R2 GLS2 PIP STK16 HIVEP3 MYO1E MUTYH DLK2 RAB36 TTLL1 ZNF747 STAB2 ZNF276 FA2H OR1D2 BST1 ZNF268 GRB7
